0297417-0002B-6895
Homo sapiens, Enrichr library Old CMAP

Set type: genes differentially expressed after treatment with a drug or compound
Resource: http://www.broadinstitute.org/cmap/

Up-regulated or higher (100):
AGPAT4, APBB2, ARMC6, ATAT1, BHLHE40, BIRC3, BTBD8, BTN2A3P, C14orf93, CACNA2D2, CCNG2, CDK13, CDKN1A, CHAC1, CLDN9, CSF1, CXCL2, CXCL8, CYLC1, CYP2J2, DDIT3, DDIT4, DMBT1, DSC2, ECM2,
ELF3, HNRNPD, HNRNPH1, HPS1, ICAM1, IDI2-AS1, IDS, IFI44, IFIT2, IGHM, IL33, IL6, INSIG1, ISG20, ITGA2, ITPR1, JAK2, KIAA0040, KLF4, KYNU, LOC157562, LOC91316, LPAR2, LTB, LYST,
MC1R, MFSD6, MGAT5, MPPE1, MR1, MYO1F, MYO6, NEAT1, NME5, NRAS, NUDT6, NUPR1, OASL, PCDHB1, PDE4B, PDE4D, PECAM1, PFKFB2, PLIN2, PLK3, POMT2, PTGS2, PXN, RELB, RNF126P1,
RNF146, RUFY3, SEC23A, SENP6, SERPINB3, SGSM2, SNRNP200, SOD2, SOX15, SPTLC1, SQLE, SQSTM1, SRCAP, STC1, STC2, STX7, SULT1A2, SYNGR3, TBC1D5, TBKBP1, THRB, TMED2, TNFAIP3, UBE4B, WAS

Down-regulated or lower (100):
- ADAM29 (ADAM metallopeptidase domain 29)
- APOH (apolipoprotein H)
- ARHGAP24 (Rho GTPase activating protein 24)
- B4GALNT1 (beta-1,4-N-acetyl-galactosaminyltransferase 1)
- BATF3 (basic leucine zipper ATF-like transcription factor 3)
- BMP4 (bone morphogenetic protein 4)
- BRIX1 (biogenesis of ribosomes BRX1)
- CA11 (carbonic anhydrase 11 (inactive))
- CCNE2 (cyclin E2)
- CDC25A (cell division cycle 25A)
- CDC45 (cell division cycle 45)
- CDT1 (chromatin licensing and DNA replication factor 1)
- CHAF1B (chromatin assembly factor 1 subunit B)
- CHRNB2 (cholinergic receptor nicotinic beta 2 subunit)
- CIAO3 (cytosolic iron-sulfur assembly component 3)
- CINP (cyclin dependent kinase 2 interacting protein)
- CLN6 (CLN6 transmembrane ER protein)
- CLSPN (claspin)
- CPA4 (carboxypeptidase A4)
- DBNDD1 (dysbindin domain containing 1)
- DPF3 (double PHD fingers 3)
- DTL (denticleless E3 ubiquitin protein ligase adapter)
- EFNB1 (ephrin B1)
- EGFL7 (EGF like domain multiple 7)
- EXO1 (exonuclease 1)
- EYA4 (EYA transcriptional coactivator and phosphatase 4)
- FAAP24 (FA core complex associated protein 24)
- FBXO22 (F-box protein 22)
- FKRP (fukutin related protein)
- FRAT1 (FRAT regulator of Wnt signaling pathway 1)
- GINS2 (GINS complex subunit 2)
- GLB1L (galactosidase beta 1 like)
- H1-3 (H1.3 linker histone, cluster member)
- HROB (homologous recombination factor with OB-fold)
- HYMAI (hydatidiform mole associated and imprinted)
- IFT56 (intraflagellar transport 56)
- IGFLR1 (IGF like family receptor 1)
- IL7R (interleukin 7 receptor)
- ITGA8 (integrin subunit alpha 8)
- KCNJ2 (potassium inwardly rectifying channel subfamily J member 2)
- KCTD17 (potassium channel tetramerization domain containing 17)
- KRT4 (keratin 4)
- LIN7B (lin-7 cell polarity scaffold B)
- LMNB1 (lamin B1)
- LOC100288413
- LRP3 (LDL receptor related protein 3)
- LYPD1 (LY6/PLAUR domain containing 1)
- MCM2 (minichromosome maintenance complex component 2)
- MCM3 (minichromosome maintenance complex component 3)
- MCM6 (minichromosome maintenance complex component 6)
- MCM7 (minichromosome maintenance complex component 7)
- MOXD1 (monooxygenase DBH like 1)
- NACAD (NAC alpha domain containing)
- NOC4L (nucleolar complex associated 4 homolog)
- NR3C2 (nuclear receptor subfamily 3 group C member 2)
- NSUN6 (NOP2/Sun RNA methyltransferase 6)
- NTSR1 (neurotensin receptor 1)
- OBI1 (ORC ubiquitin ligase 1)
- ORC1 (origin recognition complex subunit 1)
- OSR2 (odd-skipped related transciption factor 2)
- P2RX5 (purinergic receptor P2X 5)
- PIGZ (phosphatidylinositol glycan anchor biosynthesis class Z (Gwada blood group))
- PIN1P1 (peptidylprolyl cis/trans isomerase, NIMA-interacting 1 pseudogene 1)
- PIP5K1C (phosphatidylinositol-4-phosphate 5-kinase type 1 gamma)
- POLA2 (DNA polymerase alpha 2, accessory subunit)
- POLE2 (DNA polymerase epsilon 2, accessory subunit)
- PRAMEF11 (PRAME family member 11)
- PRIM1 (DNA primase subunit 1)
- PTGER2 (prostaglandin E receptor 2)
- RAD54L (RAD54 like)
- RAD54L2 (RAD54 like 2)
- RBM42 (RNA binding motif protein 42)
- RFTN1 (raftlin, lipid raft linker 1)
- SCAMP4 (secretory carrier membrane protein 4)
- SECISBP2 (SECIS binding protein 2)
- SH3TC2 (SH3 domain and tetratricopeptide repeats 2)
- SLC16A10 (solute carrier family 16 member 10)
- SLC25A40 (solute carrier family 25 member 40)
- SLC68A1 (solute carrier family 68 member 1)
- SOBP (sine oculis binding protein homolog)
- SPC25 (SPC25 component of NDC80 kinetochore complex)
- SPHK1 (sphingosine kinase 1)
- TAGLN3 (transgelin 3)
- TBL3 (transducin beta like 3)
- TCTN1 (tectonic family member 1)
- TIPIN (TIMELESS interacting protein)
- TLR2 (toll like receptor 2)
- TOPORS (TOP1 binding arginine/serine rich protein, E3 ubiquitin ligase)
- TRDMT1 (tRNA aspartic acid methyltransferase 1)
- URB2 (URB2 ribosome biogenesis homolog)
- WBP1L (WW domain binding protein 1 like)
- WDR76 (WD repeat domain 76)
- XPA (XPA, DNA damage recognition and repair factor)
- XRCC2 (X-ray repair cross complementing 2)
- ZMAT5 (zinc finger matrin-type 5)
- ZNF189 (zinc finger protein 189)
- ZNF37BP (zinc finger protein 37B, pseudogene)
- ZNF446 (zinc finger protein 446)
- ZNF668 (zinc finger protein 668)
- ZNF76 (zinc finger protein 76)
